Organism: Homo sapiens
Source: Enrichr library LINCS L1000 Chem Pert
Set type: genes differentially expressed after treatment with a drug or compound
Resource: https://clue.io/

Up-regulated or higher (21):
- ALDH3B1 (aldehyde dehydrogenase 3 family member B1)
- APMAP (adipocyte plasma membrane associated protein)
- ASB4 (ankyrin repeat and SOCS box containing 4)
- CBLL1 (Cbl proto-oncogene like 1)
- CLU (clusterin)
- CYP2A7P1 (cytochrome P450 family 2 subfamily A member 7 pseudogene 1)
- DOCK9 (dedicator of cytokinesis 9)
- DSG2 (desmoglein 2)
- DUSP7 (dual specificity phosphatase 7)
- ENSA (endosulfine alpha)
- FRMPD1 (FERM and PDZ domain containing 1)
- FSD1 (fibronectin type III and SPRY domain containing 1)
- GYS1 (glycogen synthase 1)
- IFT81 (intraflagellar transport 81)
- KCNK1 (potassium two pore domain channel subfamily K member 1)
- KLHL21 (kelch like family member 21)
- LIMK2 (LIM domain kinase 2)
- NAXD (NAD(P)HX dehydratase)
- NOTCH1 (notch receptor 1)
- PAIP1 (poly(A) binding protein interacting protein 1)
- ST6GAL1 (ST6 beta-galactoside alpha-2,6-sialyltransferase 1)

Down-regulated or lower (8):
BMP8A NALF2 ST3GAL5 FGFR3 BEX4 DOCK6 GOLGB1 CLTB

Gene list: CPC004 MCF7 6H-rs 39604 hydrochloride-10.0
